# CPC011 HT29 6H-vinorelbine-10.0

Organism: Homo sapiens
Source: Enrichr library LINCS L1000 Chem Pert
Set type: genes differentially expressed after treatment with a drug or compound
Resource: https://clue.io/

Up-regulated or higher (75):
MRPL11, AP1M2, CDC14B, ATP6V1E1, TMEM230, C6orf62, GPX2, JPT2, HOXA11, APMAP, DKK3, CTBP2, CACNG5, POP4, HLF, NALF2, HAGH, BPESC1, HOMER2, HLTF, HEBP1, HTR5A, KYAT3, CLN8, TCERG1,
BLVRB, DNAI2, RBMX, EBAG9, BCLAF1, TMEM106C, AHNAK, APOE, IKBKB, ABCA5, DNASE1L1, DSG2, ACTG1, C1QB, C1QA, ACAA2, RFC5, BIN1, ANXA11, DRAM1, CHRNA4, ASXL2, BATF, BLTP1, ENPP1,
CCDC106, ANKRA2, ACSF2, CAPZA2, HLA-DRA, DCAF6, CDC40, ANGPTL2, ATRAID, PIGB, SZRD1, CPN2, FDFT1, SH3BP5, BAHCC1, AMDHD2, UBE2J1, GPR37, ST8SIA3, AHSA1, EDEM3, FAM149A, TSC22D3, ATXN2L, RAC2

Down-regulated or lower (37):
- RECK (reversion inducing cysteine rich protein with kazal motifs)
- CD4 (CD4 molecule)
- ADAM23 (ADAM metallopeptidase domain 23)
- CASKIN2 (CASK interacting protein 2)
- KRT5 (keratin 5)
- CAPNS1 (calpain small subunit 1)
- CEP57 (centrosomal protein 57)
- NR0B2 (nuclear receptor subfamily 0 group B member 2)
- CHD3 (chromodomain helicase DNA binding protein 3)
- CYP2A7P1 (cytochrome P450 family 2 subfamily A member 7 pseudogene 1)
- HDAC6 (histone deacetylase 6)
- ASAH1 (N-acylsphingosine amidohydrolase 1)
- HNRNPH2 (heterogeneous nuclear ribonucleoprotein H2)
- UBR7 (ubiquitin protein ligase E3 component n-recognin 7)
- FMO2 (flavin containing dimethylaniline monoxygenase 2)
- ASGR1 (asialoglycoprotein receptor 1)
- MAPKAPK2 (MAPK activated protein kinase 2)
- HBS1L (HBS1 like translational GTPase)
- HESX1 (HESX homeobox 1)
- DSP (desmoplakin)
- MAN2B1 (mannosidase alpha class 2B member 1)
- COPS8 (COP9 signalosome subunit 8)
- TM4SF1 (transmembrane 4 L six family member 1)
- TP53BP1 (tumor protein p53 binding protein 1)
- ADCY9 (adenylate cyclase 9)
- IFNA2 (interferon alpha 2)
- ELK4 (ETS transcription factor ELK4)
- DDX47 (DEAD-box helicase 47)
- COPB2 (coat protein complex I subunit beta 2)
- NR0B1 (nuclear receptor subfamily 0 group B member 1)
- MPP3 (MAGUK p55 scaffold protein 3)
- HSPH1 (heat shock protein family H (Hsp110) member 1)
- MELK (maternal embryonic leucine zipper kinase)
- COPS7B (COP9 signalosome subunit 7B)
- OXA1L (OXA1L mitochondrial inner membrane insertase)
- IGHM (immunoglobulin heavy constant mu)
- ZNF821 (zinc finger protein 821)
